# C57Bl 6J Bc027072 Eye GSE63810 1

Organism: Mus musculus
Source: Enrichr library RNAseq Automatic GEO Signatures Mouse
Set type: genes differentially expressed between conditions of a GEO RNA-seq study

Up-regulated or higher (250):
A930003A15Rik, A930033H14Rik, Abca4, Abcg1, Acsl6, Adcy6, Agpat3, Angptl7, Ankrd33, Ano2, Ap2a2, Apbb1, Arhgap10, Arhgap24, Arl4d, Arr3, Atp11b, Atp8a2, B4galt2, BC027072, C2cd2l, Ca14, Cabp4, Ccdc126, Ccdc24,
Cdr2, Cds1, Cep250, Cerk, Cnga1, Cngb1, Col9a1, Crb2, Crlf3, Crx, Crybb1, Cryga, Cryge, Csrp3, Ctsf, Cyth2, Dbndd2, Ddi2, Dmd, Dnai4, Dnajc6, Dnmt3a, Drd4, Dscaml1, Dusp7,
Duxbl1, Rho, Ebpl, Edn3, Elovl4, Enpp2, Epb41l2, Esrrb, Etnppl, Fam107a, Fam149a, Fam161a, Fam3c, Fam53b, Fhip1a, Fmn1, Fnip2, Fscn2, Gjd2, Glb1l2, Glb1l3, Glul, GM10719, GM10800, Gm13301,
Gm26992, Gm37240, Gnat1, Gnat2, Gnaz, Gnb1, Gnb5, Gngt1, Gramd1b, Grk1, Grtp1, Guca1a, Guca1b, Gucd1, Gucy2e, Gucy2f, H1f2, H2ac18, Hba-a1, Hba-a2, Hbb-bs, Hbb-bt, Hdac9, Heatr5a, Herc3,
Hk2, Hmgn2, Hsp90aa1, Igsf9, Impdh1, Insm1, Ip6k2, Katnip, Kcnab2, Kcnb1, Kcne2, Kcnj14, Kcnv2, Kdm5b, Kdm6a, Klf9, Klhl18, Kpna2, Laptm4b, Lbh, Lbhd1, Nrl, Ldha, Lpgat1, Lpin1,
Lrit2, Lrp2, Lrpprc, Man2a2, Map4k3, Mast2, Mef2c, Mier2, Mpp4, Msi1, Mtfr1, Mturn, Mylk, Myrf, Ncapd2, Ndn, Ndrg3, Nim1k, Npat, Nr2e3, Nt5e, Nxnl1, Nxnl2, Opn1mw, Opn1sw,
Optn, Osbp2, Pank4, Pdc, Pde6a, Pde6b, Pde6g, Pdzph1, Per2, Pex5l, Pfkfb2, Pgam1, Pip4k2c, Pitpnm1, Pitpnm3, Pkm, Pla2r1, Plch2, Plcxd2, Plekhf2, Plpp2, Ppef2, Ppp1r15a, Ppp3cc, Prcd,
Prom1, Prph2, Prss56, Rabgap1l, Rabgef1, Rasl11a, Rcvrn, Rdh10, Rdh12, Reep6, Rgs9bp, Ric1, Rims2, Rmdn3, Rnf150, Rom1, Rorb, Rp1l1, Rs1, Rtbdn, Sall2, Saxo6, Sebox, Selenbp1, Serpine3,
Sgtb, Slc16a1, Slc17a7, Slc24a1, Slc25a25, Slc4a7, Slc6a6, Slc7a5, Slc9a7, Slco4a1, Smpd1, Snrk, Sp4, Spc25, Spry3, Stx3, Syngr1, Taok3, Tbc1d24, Tdrd7, Tfrc, Tlcd3b, Tln2, Tma7, Tmem229b,
Tmem35a, Tmlhe, Tnfaip3, Tnks2, Tob2, Trafd1, Tsc22d3, Tspan5, Ttll3, Tulp1, Uckl1, Uhmk1, Unc119, Unc13b, Upk3b, Ush2a, Usp33, Vopp1, Wdr17, Wfikkn2, Xiap, Ybx3, Zdhhc5, Zfp385b, Zfp444

Down-regulated or lower (250):
2900026A02Rik Acaa2 Acvr2b Adam7 Adamts5 Agtpbp1 Ahr Angpt1 Antxr2 Aqp4 Arl6 Atf3 Atf7 B2m Baz2a BB114814 BC026585 Bcl3 Bcl6 Bend4 Bst1 Btc C1qa C1qb C1qc
C4b Calml3 Ccdc194 Cd44 Cd47 Cd74 Cd93 Cdca3 Cdcp3 Cdkn1a Ceacam1 Cebpd Cerkl Ces5a Cetn4 Cfi Chi3l1 Chrnb4 Clca3b Clu Cmya5 Cnnm4 Cp Crym Ctss
Ahrr Cyth4 Dapl1 Dcps Ddit4l Dlx6 Dnttip2 Dsg3 Dusp8 Dynlt1b E2f6 Ecrg4 Edn2 Egln3 Ehf Eif4a-ps4 Emp1 Enpep Extl2 Fabp4 Fam78b Fbxo24 Fcamr Fgf2 Fhad1
Fus Gadl1 Gbp2 Gbp3 Gbp6 Gbp9 Gdf7 Gfap Glo1 Gm14117 Gm15045 Gm37904 Gnb3 Gpx3 Gtf2a1 Gvin3 H2-Aa H2-Ab1 H2-D1 H2-Eb1 H2-K1 H2-Q4 Heg1 Herc6 Hexb
Hk1 Hkdc1 Hnrnpa1 Hnrnpa3 Hs1bp3 Ift57 Igfbp4 Igsf11 Ikbip Ikzf4 Impg2 Irak2 Irf1 Irf8 Irf9 Itga4 Jak3 Junb Kcng4 Kdr Klhl29 Klhl31 Kmt2a Kremen1 Krt14
Krt80 Ky Lacc1 Lad1 Lars2 Lif Lmo1 Lpl Lrrc2 Lsm14a Lyz2 Mal2 Map3k1 Map7d2 Mest Mindy2 Mki67 Mlf1 Mob3c Mpeg1 Mrps27 Mtcl1 Muc4 Mybpc2 Myh15
Myh4 Mylk4 Myo10 Myo5b Myoc Myoz1 Naa35 Nav1 Nectin3 Noct Notch1 Opcml Osmr Otx1 Pbxip1 Pcdh15 Pcolce Pkp1 Plat Plekha4 Plekhb1 Plet1 Plxna2 Pmvk Polr3k
Ppp1r1b Ppp1r3a Prag1 Prss23 Prtg Ptp4a3 Pvalb Pygm R3hcc1l Rasal2 Rbm17 Rbm3 Rfx2 Rnf144b Rnf207 Sag Rpl10a-ps1 Rpl30-ps10 S1pr3 Samd7 Sbno2 Scara3 Cd36 Scn8a Scube1
Sec22c Serpina3n Serpinb5 Setdb2 Sfn Slc15a2 Slc1a1 Slc25a37 Slc38a6 Slc6a14 Slc6a2 Smpdl3a Smug1 Sned1 Snx20 Socs3 Sp110 Spata6 Spidr St6galnac5 Stat1 Stat3 Syt15 Tap1 Tcea3
Tceanc2 Tead3 Tmed2b Tmem132b Tmem140 Tmprss11a Tmprss11d Tnfaip2 Tnfsf10 Tnip2 Tnnt1 Tnnt2 Lcp1 Trf Trim12c Trim43c Trpm3 Ttr Txlnb Uba7 Vsig10l Whr1 Wwtr1 Zbtb7c Zfyve28

Study: GSE63810
